Organism: Mus musculus
Source: Enrichr library RummaGEO DrugPerturbations 2025
Set type: genes differentially expressed after treatment with a drug or compound
Resource: https://rummageo.com/

Up-regulated or higher (918):
Abca5, Abca7, Abcb1b, Abcf1, Acbd3, Acer2, Acin1, Adam23, Adamts15, Adcy1, Adm, Adm2, Adora1, Adpgk, Aen, Afdn, Afg2a, Agap1, Agpat3, Ahi1, Ak6, Ak7, Alg8, Alkbh1, Amh,
Anapc16, Ankrd11, Ankrd34a, Ano2, Ano3, Aoc2, Ap1s3, Apoa4, App, Aqp3, Areg, Arfip2, Arglu1, Arhgdia, Arhgef2, Arhgef26, Arih2, Armc12, Arnt2, Asns, Atf3, Atf6, Atf6b, Atf7ip, Atp13a1,
Atp13a4, Atp1a1, B3galt1, B3gat1, B4galnt4, B4galt1, Bbs1, Bbs2, Bhlha15, Blzf1, Bmi1, Bmper, Bnip5, Brd8, Brip1, Brix1, Brpf3, Btc, Btg2, Bzw2, Caap1, Cabin1, Cacna2d2, Cacng2, Cad,
Calu, Carm1, Caskin2, Catsper2, Cbln2, Cc2d1b, Ccar1, Ccar2, Ccdc110, Ccdc120, Ccdc177, Ccdc59, Ccdc86, Ccdc9, Ccdc97, Ccnk, Ccnl2, Ccno, Ccp110, Cct2, Cd2ap, Cd302, Cdc73, Cdcp1, Cdh17,
Cdip1, Cdipt, Cdk11b, Cdk20, Cdkn1a, Ceacam18, Celf4, Cep126, Cep162, Cep170b, Cep44, Cep89, Cfap141, Cfap157, Cfap300, Cfap47, Cfap69, Cga, Cgref1, Chac1, Champ1, Chd1l, Chd2, Cherp, Chmp2b,
Cirop, Clba1, Clcf1, Clip2, Clk1, Clk2, Clk4, Cln5, Clxn, Cntnap4, CNTNAP5, Cobl, Col11a2, Col20a1, Copg1, Coq8b, Cp, Cpeb4, Cplane1, Cplx1, Cpne6, Cpsf7, Crisp2, Crtac1, Crtc1,
Cry1, Crybg1, Crym, Csgalnact2, Csnk1e, Ctps1, Ctsl, Ctxnd1, Cxcl13, Cyb561, Cyp1b1, Cyp20a1, Cyp27b1, Dcbld2, Dctn1, Ddb1, Ddx1, Ddx10, Ddx18, Ddx21, Ddx27, Ddx28, Ddx39a, Ddx39b, Ddx3x,
Ddx49, Ddx51, Ddx52, Ddx54, Dennd10, Desi2, Dhx15, Dimt1, Dis3, Dlx1, Dnah17, Dnajc10, Dnajc17, Dnal4, Dnhd1, Dnmt3b, Doc2b, Dpep2, Dpep3, Dph2, Dpysl5, Drc8, Drd1, Dtwd1, Dus2,
Dusp16, Dusp4, Dync2i2, E2f4, Eda2r, Edil3, Eef1a1, Eef1b2, Eef1g, Eef2, Eef2kmt, Eftud2, Egfr, Eif2b2, Eif2b3, Eif3a, Eif3b, Eif3e, Eif4ebp3, Eif4enif1, Eif4g3, Eif6, Elavl4, Emd, Eml6,
Entrep3, Epb41, Eppk1, Erc2, Esf1, Espnl, Esyt1, Etf1, Ets2, Exosc1, Exosc10, Exosc2, Exosc9, F11r, Faap20, Fam133b, Fam216a, Fam234b, Farsa, Fat3, Fbxw9, Fem1c, Fgl1, Fip1l1, Fiz1,
Fkbp5, Fndc3b, Fos, Foxq1, Frat2, Fry, Fsd1, Ftsj3, Fyb2, G6pc3, Gadd45a, Galnt15, Galnt7, Gan, Gap43, Gar1, Gcm2, Gcn1, Gmeb1, Gmeb2, Gmppa, Gmppb, Gnat1, Gnl3, Golim4,
Gpnmb, Gpr20, Gpr75, Gps2, Gpx3, Grik5, Grwd1, Gskip, Gtf2a2, Gtf2f1, Gtf2ird1, Gtf3c2, Gtpbp1, Gtpbp2, Gtpbp6, Gucy2c, H3c13, Hamp, Heatr1, Hgh1, Hhipl2, Hirip3, Hmgn2, Hmox1, Hmox2,
Hnrnpa1, Hnrnpa3, Hnrnpr, Hp, Hpx, Hspa5, Hspbap1, Htr3a, Ibtk, Icam1, Idua, Ifrd1, Ift88, Igf2bp2, Igfbp1, Igsf23, Il22ra1, Ilf3, Inafm1, Ing5, Insrr, Ints15, Ints5, Ints7, Ipo4,
Ipo5, Irak1bp1, Irs2, Isg20l2, Itfg2, Itga7, Itgam, Itgb3, Itih2, Itih3, Itih4, Jade2, Jph3, Jrk, Junb, Kat5, Kat6b, Katnal2, Kcnab2, Kcnc2, Kcnc3, Kcnd1, Kcns1, Kcnt2, Kctd18,
Kdf1, Kdm4a, Khdrbs1, Kics2, Kin, Klf9, Klhl1, Klhl15, Klhl35, Kng1, Kri1, Lcn2, Lct, Leng8, Lepr, Lgalsl, Lhfpl5, Lhx1, Limk2, Lins1, Litaf, Lonp1, Lrrc14, Lrrc59, Lrrcc1,
Lrrfip2, Lsg1, Lsm14a, Ltbr, Luc7l2, Lurap1l, Ly75, Lysmd4, Fez1, Mad2l2, Mak16, Map1b, Map3k6, Map4k4, Mapk10, Mapk13, Marchf5, Marveld3, Matr3, Pcm1, Mbd6, Mbnl2, Mcf2l, Mcm7, Mcrip1,
Mdc1, Med12, Med24, Megf9, Mettl1, Micu3, Miga1, Mios, Mks1, Mmp21, Mnt, Mob3c, MORC2, Mphosph10, Mrps18b, Ms4a4a, Ms4a8a, Msantd1, Mta1, Mtdh, Mtnr1b, Mtrr, Muc13, Muc2, Mybbp1a,
Mybl2, Myd88, Mymk, Myt1l, Nasp, Ncdn, Nedd4l, Nefl, Nefm, Nek6, Nek8, Neurod2, Nrf1, Nfil3, Nfkbiz, Niban1, Nip7, Nkpd1, Nle1, Nmral1, Nob1, Noc2l, Nol10, Myc, Nol6,
Nol8, Nolc1, Nop14, Nop58, Nopchap1, Nos1ap, Nphp1, Nphs1, Npm1, Nprl3, Nptx2, Nrbp2, Nrg1, Nrip3, Nsa2, Nsun5, Nubp1, Nudcd2, Nudt4, Nup160, Nup188, Nup98, Nupr1, Nxf1, Oaz2,
Odc1, Odf2l, Ofd1, Or10j5, Or6s1, Orm1, Osbpl9, Osgin2, Osmr, P4hb, Pabpc1, Pabpc4, Parp2, Parp4, Paxbp1, Pcbp3, Pcdhga12, Pcgf2, Pde6h, Pdgfra, Per2, Pes1, Pex12, Pigf, Pgm1,
Pgs1, Phc1, Phf5a, Pi4ka, Pick1, Pid1, Pigo, Pigs, Pik3c2g, Pim1, Pirt, Piwil2, Pla2g12a, Pla2g7, Plcb4, Plec, Plekha5, Plekhm3, Plk3, Plp1, Plpp5, Plppr2, Plppr3, Plppr4, Plrg1,
Pmepa1, Poglut1, Poldip3, Polr1a, Polr1c, Polr1f, Polr3d, Polr3e, Pomt2, Ppan, Ppig, Ppil4, Ppp2cb, Ppp3cc, Ppp4r2, Ppp4r4, Ppp6r3, Pprc1, Preb, Prg4, Prkcsh, Prmt5, Prpf31, Prpf38b, Pspc1,
Ptbp1, Ptprn2, Ptrh1, Pus3, Pwp1, Pwp2, Pwwp3b, Pycr1, Pyroxd1, Qki, Qsox1, Qsox2, Qtrt1, Qtrt2, R3hdm1, Rab33a, Rabggtb, Rack1, Ralyl, Rap1gap2, Rapgef2, Rasd1, Rbm19, Rbm25, Rbm26,
Rbm3, Rbm6, Rbpms, Rccd1, Rev1, Rhbdf2, Ric8a, Rin1, Riok1, Rmp64, Rnf10, RNF113A, Rnf185, Rnf220, Rnf24, Rnf38, Sag, Rph3a, Rpl10, Rpl10a, Rpl12, Rpl13, Rpl13a, Rpl14, Rpl15,
Rpl17, Rpl18, Rpl18a, Rpl19, Rpl21, Rpl22l1, Rpl23, Rpl23a, Rpl26, Rpl27, Rpl27a, Rpl28, Rpl30, Rpl31, Rpl32, Rpl34, Rpl35, Rpl35a, Rpl36a, Rpl37a, Rpl38, Rpl39, Rpl4, Rpl41, Rpl5,
Rpl6, Rpl7, Rpl7a, Rpl8, Rpl9, Rplp0, Rplp1, Rplp2, Rps10, Rps11, Rps14, Rps16, Rps18, Rps19, Rps20, Rps21, Rps23, Rps24, Rps25, Rps26, Rps27a, Rps28, Rps29, Rps3, Rps3a1,
Rps4x, Rps5, Rps6, Rps8, Rps9, Rpsa, Rrp12, Rrp1b, Rrp9, Rrs1, Rundc3a, Rundc3b, Rusc1, Sack1f, Sack1h, Sarm1, Sars1, Sclt1, Scn2a, Scn9a, Sdad1, Sec13, Sec61a1, Secisbp2, Seh1l,
Sema4b, Senp3, Senp6, Serbp1, Serpina10, Serpina7, Sesn2, Sf3a2, Sf3a3, Sf3b3, Sf3b4, Sfpq, Sfr1, Sft2d3, Shc2, Shroom3, Siral2, Skil, Slc12a4, Slc13a1, Slc16a6, Slc17a7, Slc17a9, Slc23a3, Slc25a33,
Slc25a39, Slc30a5, Slc35b1, Slc37a1, Slc38a6, Slc39a14, Slc39a6, Slc39a7, Slc41a2, Slc41a3, Slc4a9, Slc5a9, Slc6a15, Slc75a1, Slc7a1, Slc9a8, Slitrk3, Sltm, Smim33, Smndc1, Smpd1, Smpd3, Smug1, Smyd5, Snap25,
Snapc4, Snd1, Snrnp70, Snx10, Soat2, Socs3, Sowahb, Sp1, Spata21, Spata46, Spatc1, Spats1, Spmip2, Spring1, Spryd4, Spsb3, Srfbp1, Srm, Srp19, Srprb, Srrm4, Srrt, Srsf3, Ssr2, Ssrp1,
St7, Steap4, Stk32b, Stoml3, Strn4, Stt3a, Stt3b, Stx18, Stx19, Styx, Surf6, Susd6, Sv2b, Swsap1, Syce1, Syce1l, Sycp2l, Syncrip, Syt12, Syt4, Syt6, Tacc1, Tacc2, Taf15, Taf1b,
Taf1d, Taf4b, Taf5l, Tas1r3, Tasor2, Tasp1, Tbc1d24, Tbl3, Tbpl1, Tcea1, Tcea2, Tceanc, Tcf12, Tchh, Tcof1, Tcp1, Tdrd6, Tenm4, Terb1, Tex10, Thbs3, Thop1, Thumpd1, Timeless, Tma16,
Tmed3, Tmem115, Tmem154, Tmem184c, Tmem209, Tmem212, Tmem214, Tmem268, Tmem41a, Tmem62, Tmem82, Tnfrsf12a, Tnfrsf1a, Tnnt2, Tra2b, Trdmt1, Treh, Trim11, Trim27, Trim3, Trim39, Trim67, Trmt1, Trmt2a, Trmt44,
Trmt6, Trmt61a, Trp53inp1, Trpc4, Trpt1, Tsen54, Tsga10ip, Tspan4, Tsr1, Tssc4, Ttll11, Tubgcp3, Tubgcp5, Tunar, Tut1, Twf1, U2af1, Ube2d2a, Ube2d3, Ubxn10, Uck2, Uimc1, Unc5d, Ung, Urb1,
Urb2, Uri1, Usp16, Usp43, Usp54, Utp14a, Utp18, Utp20, Utp4, Uvssa, Vamp2, Vapa, Vars1, Vat1l, Vmp1, Vsig10l, Vwa5b2, Vxn, Wars1, Wasl, Wbp11, Wdr31, Wdr43, Wdr46, Wdr55,
Wdr75, Wfdc3, Wfs1, Whr1, Wipf3, Wiz, Wwtr1, Xbp1, Xpnpep2, Xrra1, Xtbd1, Ydjc, Yipf5, Zbtb21, Zbtb37, Zcchc7, Zdhhc13, Zdhhc19, Zfp1, Zfp143, Zfp146, Zfp185, Zfp280c, Zfp280d, Zfp608,
Zfp653, Zfp668, Zfp689, Zfp865, Zmiz1, ZNF205, ZNF221, ZNF23, ZNF3, ZNF384, ZNF446, ZNF566, ZNF623, ZNF646, Zpbp, Zpr1, Sp2, Zscan12

Down-regulated or lower (1371):
Sesn3, Arhgap10, Ttr, Nudt2, Glb1, Icos, Lgals1, Sqor, Cited2, Fdft1, Acbd5, Frk, Cox7a2, Alb, Ly96, Ptx3, Lrtm1, Cox5a, Fras1, Elovl6, Lrp2bp, Mapk3, Kat2b, Mims2, Pcdh20,
Dexi, Fcrla, Dhdh, Pnldc1, Ndrg3, Fkbp9, Rdh11, Sun3, Ca8, Eci1, Ehhadh, Uevld, Ndufs2, Rab39a, Sh3bgrl, Hars2, Ctnnbip1, Efcc1, Smim1, HLA-DMA, Depdc1a, Dpt, Fam13a, Nynrin, Casq1,
Tiam1, Bend4, Sytl4, Snrk, Robo1, St6galnac3, Aurka, Mxra8, Disp2, Ngef, HLA-DOA, Pcbd1, Rad54b, Idh1, Gzma, Adrb3, Dnah11, Skp1, Atp4a, Ptprs, Abat, Iah1, Bphl, Fbp1, Pex19,
Lrit1, Capn3, Pcyt2, Afmid, Apoe, Samhd1, Rtn4, Siae, Rasgrp2, Tle5, Pld4, Afm, Higd1b, Hdac11, Dct, Shmt2, Nr2f2, Esrrg, Map1lc3a, Qdpr, Uqcc5, Narf, Pde7b, Tymp, Ndufs8,
Rara, Hmgb1, Cox6c, Cyp51, Slc25a13, Mamdc2, Gfm1, Ikzf3, Tom1l2, Rragd, Cyp4v3, Gstt1, Proca1, Haao, Ghrl, Bscl2, Dolpp1, Mpdz, Tie1, Proc, Ihh, Sfxn5, Hsd17b7, Hvcn1, Ca14,
Lamc1, Tesc, Igsf10, Olfml2a, Olfm3, Ugdh, Tceal1, Mgll, Cd79b, Cd180, Arhgef16, Nit2, Cenpa, Uqcrfs1, Zfpm1, Fndc5, Egln3, Hebp1, Pdilt, Erg28, Khdrbs3, Hgd, Fbxo3, Suclg2, Gdf6,
Bdh1, Il18, Mmd, Nfam1, Htra1, Chmp7, Ptms, Me3, Hcfc1r1, Vps41, Astn2, Stom, Card11, Atp5mc1, Pla2g15, Aard, Hexim1, Pdk1, Lims2, Fabp2, Dipk1a, Fmc1, Prxl2b, Cttnbp2, Frem1,
Apool, Gnas, Snca, Srpx2, Tmsb10, Emc9, Pmvk, Tmprss6, Plxdc1, Fabp1, FTL, Acss3, Ccn1, Aamdc, Dbp, Sdhd, Rps6ka1, Col6a3, C2cd4d, Adgra3, Uqcr11, C2cd2l, Gch1, Mapk15, Col3a1,
Acsl5, Idi1, Slc25a10, Cpxm2, Tor4a, Plin3, Bdh2, Pdzk1ip1, Arhgap18, Csrp3, Ulbp1, Papss2, Abhd18, Sdhaf4, Kntc1, Anxa5, Slc29a1, Uqcrb, Gls2, Svip, Cd300c, Tmem135, Apoc1, Chpt1, Auh,
Slc4a1, Ablim3, Esd, Gnpda1, Impg2, Arl6ip1, Cnn2, Mrpl22, Msra, Pccb, Atox1, Paqr7, Stk38l, Fam110a, Nrn1, Kmt5a, Oas3, Prodh2, Mcm10, Mtnr1a, Rab5b, Nadk2, Wdtc1, Slc9a9, Sc5d,
Sp100, Atp5me, Prkaca, Abhd14b, Pipox, Dhfr, CYP2F1, Tmem164, Cadm3, Agfg2, Camk1d, Hykk, Parp12, Dusp22, Heph, Sh3bgr, P2ry4, Gatm, Pygm, Slc13a2, Tlr7, Cbr1, Notum, Ddah1, Ptpn7,
Tspan18, Vim, Suclg1, Ccdc171, Mreg, Iyd, Naaladl2, Nkd1, Grip2, Adipor2, Islr, Nsun7, Brap, Cyp27a1, Pax5, Itgax, Abhd3, Papln, Sar1b, Coxfa4, Pheta2, Ivd, Atp5pd, Cd99l2, Ppdpf,
Pgrmc2, Abcd2, Spsb4, Sox4, Pde4a, Erbb4, Aadac, Cd74, Tnfsf10, Tnfaip8l1, Mrps35, Arl5a, Cadm1, Ulk2, Angptl1, Lsp1, Miga2, Akr1a1, Pla2r1, Mvk, Plekhf1, Cdh13, Shpk, Rbbp7, Acad11,
Hsd17b12, Myo1f, Fam89a, Hsd3b7, Col14a1, Ppox, Igfbp2, Ccl22, Dennd2a, Cdadc1, Slc22a7, Tmtc2, Ky, Pank3, Mxra7, Casp7, Fnip2, Wls, Ccn4, Sucnr1, Slc25a42, Tert, Mpc2, Tmem88, Atg7,
Creb3l3, Bcap31, Lama1, Etfdh, Mpst, Cetn2, Paqr4, Triobp, Gpr12, Inka1, Fbxo21, Polr3k, Mettl26, Atp5f1e, Slc67a1, Kcng4, Slc46a3, Fars2, Oaz1, Maged2, Cdk1, Sema4g, Kif12, Hmgcs1, Ppm1m,
Rec8, Bco2, Pde3b, Galk2, C8g, H2az2, Sema4d, Pctp, Fdx1, Pkia, Tecr, Ccn5, Tonsl, Thnsl2, Dnajc28, Mmab, Ifng, Mrpl14, Ttc3, Fn3k, Wnt2, Acsf2, Ciita, Plxnd1, Itgb1bp2,
Dld, Gmpr, Endod1, Spc24, Rufy3, Slc16a2, Angptl2, Fam181b, Abhd6, Lrp4, Sms, Kcnk5, Lrrc3, Kcna2, Il27ra, SLCO6A1, Ociad2, Pdk2, Adra2b, SLC35E2B, Isg15, Armh1, Rtp4, Gngt1, Psmb9,
Acvrl1, Aldh1b1, Msmo1, Tgfb1i1, KIAA0040, Blmh, Aplp2, Slc25a22, Ror1, Ndufv3, Steap3, Zfp710, Aldh4a1, Tkt, Oat, Gpx6, Pax1, Fads1, Drc1, Eeig1, Adcy5, Pecr, Impa2, Ccnd1, Fcgrt,
Wdr45, Agmo, Acot11, Loxl1, Pir, Mgst3, Scrn2, Hpgd, Dlat, Vnn1, Arhgef40, P2ry1, Gabarapl1, Tst, Pde8a, Tagln, Isoc1, S1pr1, St8sia5, Atp5pb, Ckb, Slc25a20, Aldh5a1, Lhpp, Fdps,
Ephx1, Ccr2, Rnf128, Serpina6, Rigi, Qpct, Lgals9, Lsmem1, Tmed5, Pth1r, Echdc2, Szrd1, Ephx2, Gatd3a, Pcsk9, Gal3st1, Capn2, Uqcrc2, Etnk2, Pdp2, Vipr1, KIAA1755, Dnah8, Abcb6, Abcd1,
Zfp385b, Cpt1a, Lpin2, Msrb1, Slc6a9, Nherf2, Cep250, Limd2, Ca1, Klhl13, Rida, Fgf12, Slc2a9, Sipa1, Znrf2, Ncald, Ece1, Pgpep1, Pgp, Fbln1, Tmem229b, Ifit2, Apoo, Cpq, Lcp1, Gprc5c,
Slc25a48, Acads, CES3, Capn1, Srgap3, Srd5a1, Adap2, Nrep, Fzd4, Itm2b, Tm4sf1, Rap2a, Chdh, S100a13, Skap1, Bmp7, Ttpa, Flt3, Mvd, Adi1, Inpp1, Atp5mf, Ncbp2as2, Suox, Thbs4,
Sdhc, IFI27L2, Hsf2, Scp2, Zfand4, Jmjd8, Fitm1, Gchfr, Plet1, Wdr91, Chchd2, Hdac9, S100a1, Prkra, Pon1, Cmpk2, Psme1, Comtd1, Epb41l4b, Aqp11, Ndufa6, Rnaseh2c, Cox7a1, Slc25a1, Slc6a16,
Bche, Nmnat1, Spon2, Insig1, Acadl, Dusp14, Dll1, Pcolce, Rgr, Tbc1d13, Nid2, Atxn1, Pttg1, Fmod, Decr1, Yaf2, Fzd8, Inmt, Slc39a8, ZNF395, Higd2a, Dclk2, Lipc, Pdhx, Map2k3,
Mras, Cavin2, Atp13a5, Sack1a, Gcdh, Scn4b, Aco1, Pepd, Mmp13, Osbpl5, E2f1, S100a10, Ugt3a1, Hmgn5, Fev, Ap2s1, Palld, Fasn, Plcg1, Afap1l2, Stard4, Arhgap24, Ppp1r16b, Troap, Echdc1,
Marchf8, Rrm2, Mr1, C1qtnf5, Mccc2, Slc17a8, Uqcrc1, Nkx2-6, Acsl1, Prdx5, Hmgcs2, Mtch1, Tlr5, Tmc8, Epm2a, Pja1, Foxj1, Col1a1, Acat1, Cmas, Tmem144, Acot13, Itpka, Akr7a5, Sdr42e2,
Ube2u, Ncr1, Npnt, Pwwp2b, Ranbp10, Trp53inp2, Mest, Sort1, Mbl2, Tpcn1, Idh3b, Ndufa1, Ndufaf6, Lrp3, Acacb, Mip, Mcee, Ndufb1, Tcim, Vwa8, Apoc4, Ltbp3, Cdk5, Cryl1, Slco2b1,
Dhrs11, Mfap4, Hmgcr, Oaf, Rps6kl1, Pdgfd, Hnmt, Dio1, Rpa3, Tk1, Pdxk, Adcyap1r1, Kcnk10, Prrt1b, Cyb5a, Mtarc2, Acss2, Ndufa9, L2hgdh, Nipsnap1, Adh4, Lima1, Ech1, Rd3, Etnppl,
Bst2, Parva, Gask1a, Entrep2, Ptdss1, Uroc1, Ndufb5, Col16a1, Colgalt2, Dhrs7c, Ppa2, Nes, Map4k2, Tysnd1, Gpx1, Pah, Ccdc3, Pianp, Gna14, Mkrn2os, Kmt5c, Cd8b1, Mospd2, Ppargc1a, Atp5mc3,
Cd300lg, Ifih1, Nt5dc2, Cd248, Rdh16, Tmem126b, Tppp, Retsat, Lonp2, Hao1, Qprt, Ntn3, Oxct1, Spc25, Urod, Cops7b, Sucla2, Iqce, Aldh9a1, Hpd, Osbpl1a, Scarf1, Tmem131l, Adra1d, Mov10,
Cox5b, Cd1d1, D130043K22Rik, Ca5b, Msrb2, Aga, Mafb, Tmem14a, Wdfy4, Spata2l, Acadvl, Hacl1, Dnase1l3, Apln, Gm2a, Slc46a1, St13, Alad, Myo6, Ddt, Sgsm2, Clcn2, Entrep1, Dntt, Igfals,
Asb18, Bcar3, Ebp, Cox6b1, Hjurp, Fzd7, Ldhb, Trim59, Nectin3, Agxt, Mcc, Ptgfr, Aacs, Fgfr4, Mylk, Rexo5, Jchain, Rarres2, Zfyve1, Cdc50a, Tmem86b, Hal, Maob, Hspa12b, Acaa1a,
Mob3b, Dhrs1, Comt, Dera, Nceh1, Olfml1, Fam149a, Pabpc4l, Syde2, Arhgef9, Tspan6, Abcd3, Arhgef37, Myh7b, Sned1, Ddit4l, Abcc6, Col5a3, Paox, Prlr, Col6a1, Psme2, Ptk2b, Pla1a, Sdha,
Slc39a4, Pkn3, Mien1, Ndufs1, Pank1, Tmem63b, Clec2l, Selenoi, Vamp5, Abi3bp, Hcn4, ZNF831, Prps2, Mapre3, Calr3, Rdh10, Septin9, Prss23, Acad8, Bace2, LTO1, Acly, Micu2, Chadl, Bag2,
Ogn, Hk3, Chrna2, Samd9l, Eci2, Cys1, Glo1, Dut, Dixdc1, Rab43, Rab40b, Ddah2, Arhgap45, Fam25a, Hltf, Wdr6, Esrra, Mmd2, Gcat, Srek1ip1, Mboat7, HLA-DQA1, Cdc14b, Sult1b1, Cib2,
Fcmr, Cox6b2, Hsd17b4, Kcnq1, Otc, Casp8, Acadm, Igf1, Fscn1, Apoa2, Suds3, Mlycd, Klkb1, Slc22a5, Zfp467, Nsdhl, Ccr7, Fabp3, Rnpepl1, Phka2, Gas1, Glod4, Echdc3, Slc6a5, Cd81,
Sypl2, Slc25a23, Kank2, Smim22, Gna12, Parp9, Map2k1, Klhl23, Tlcd3b, Etfa, Rem2, Tfrc, Adgrf1, Prdx1, Taldo1, Lingo3, Igfbp7, Pcdh18, Arvcf, Kdg4, Ppm1f, Slc26a4, Plekhb2, Cs, Ap3s1,
Dlst, Hsd17b2, Ass1, Cfap20dc, Casp9, Cyb5b, Shank2, Il2rb, Idh2, Galk1, Prxl2a, Gusb, Gcsh, Lipa, Kcnj15, Tmcc2, Ly6g6d, Rasgrp3, Trip13, Reln, Lamtor4, Rxrg, Arhgap6, Gas2, Fhod3,
Hagh, Apoc3, Sco1, Lrpap1, Creld1, Zap70, Rapgef4, Fam107b, Acadsb, Ndufb3, Ca5a, Hsd17b10, Thra, Eef2k, Ltbp4, Usp18, Adss1, Rfx4, Palm, Cpt2, Lynx1, Klhl4, Pcsk6, Acap1, Col6a2,
Ccdc85c, Pnck, Mlf1, Mroh2a, Il1rap, Rgn, Aldh2, Cpped1, Slc25a11, Ormdl1, Sdc1, Mocos, Elovl5, Angpt1, Unc119, Psmb7, Nudt7, Ndufs5, Nmt2, Hacd4, Ccdc80, Aspdh, Klhdc7a, Sec14l5, Dmgdh,
Slc6a6, Mas1, Pstpip2, Fam234a, Dbi, Col1a2, Ecm1, Tmem254, F13b, Hmgcl, Lipg, Aldoc, Gclc, Pck1, Cimip3, Rp1, Gpr180, Ethe1, Cib1, Tmem64, Sugct, Dynll2, Gpd1l, Slc39a5, Lzts3,
Ctif, Phldb2, Prkd3, Nr3c2, Slc4a3, Atp5f1a, Cyp2r1, Atp6v1g2, Dram2, Ccdc24, Mipep, Fads2, Ssc5d, Vegfb, Dlgap5, Dhcr7, Arhgef3, Madd, Dnai3, Postn, Bub1, Ebpl, Atp1b4, Fam81a, Sparc,
Ankrd33b, Glod5, Dynlt3, Arsb, Nme3, Slc9a2, Rnase6, Ccs, Aqp8, Clec7a, Pvalb, Folr2, Trmt9b, Mgmt, Fam53b, Htra4, Wscd1, ADH1C, Tspan31, Ropn1l, Slc10a1, Trim7, Tm7sf2, Rnf43, Hsd11b1,
Dpp4, Dse, Sptssa, Npr2, Col5a1, Kif26a, Acaa2, Ndufb8, Kcne3, Crot, Sod1, Cst7, Armcx2, B4galt4, Atp5pf, Armcx6, Rnf123, Mmp15, Hadh, Tgfbrap1, Pon3, Cmtm6, Slc44a3, Cxcl9, Rpl3l,
Slc67a2, KIAA0930, Paxx, Caln1, Hdhd5, Tex264, Hectd3, Pmepa1, Gamt, Syap1, Inhbc, Ccnd3, Nectin2, Cd4, Ggact, Abca2, Klhl33, Tsc22d1, Elapor2, Glul, Nln, Btrc, Sec14l2, Slc16a7, Uba7,
Slc5a11, Macrod1, Mrnip, Gpc2, Ndufa10, Capn10, Carhsp1, Gjb1, Lhfpl1, Selplg, Blvrb, Hsd17b11, Pdzrn3, Gba2, Ndrg2, Lrr1, Tmem50a, Smpdl3a, Abcb9, Dynlrb1, Klc4, Creg1, Colec11, Fam171a1, Rilp,
Casp3, Rsad2, Pgm1, Mief2, Ndfip1, Mmp2, Gjc2, Myct1, Gpr34, Tlcd2, Dlec1, Itga8, Klrk1, Naalad2, Kctd7, Vdac1, Gpat2, Slc16a13, Wfdc1, Etfb, Aldh6a1, Tmem233, Hes6, Dock8, Iqsec1,
Pgrmc1, Atp5f1c, Rab11a, Fbxl20, Marchf2, Slc66a2, Septin4, Pcca, Lgr5, Bgn, Rnf152, Pfkm, Dcdc2a, Serpina9, Myoz3, Aadat, Atpaf2, Nr0b2, Slc12a7, Ugp2, Mblac2, Tcea3, Mx1, Ccnd2, Ppcs,
Chrna10, Elovl2, Lum, Ptgr1, Higd1a, Cox7b, Rnf186, Glrx, Cyp2e1, Ift27, Cox6a1, Cxcl12, Ube2c, Spsb2, Echs1, Nicol1, Slc2a13, Trmt2b, Mrap, Cul7, Nfs1, Cryz, Lrit2, Epor, Lmnb1,
Stat1, Asgr2, Asb15, Serpinh1, Prok1, Rmdn3, Tle2, Cfl2, Tsen34, Nxpe2, Klf16, St8sia4, Uck1, Hibadh, Phyh, Slamf7, Fam131a, Gucy1b1, Myoc, Pld6, Actc1, Zc3hav1, Acy3, Btla, Dclk3,
Sh3bp5, Pkhd1, Slc25a4, Ttc36, Ppfia2, Decr2, Itgb6, Pltp, Prickle1, Ankrd29, Mccc1, Dhrs7, Sspn, Sh3glb2, Glud1, Lamtor2, Acad9, Syt1, Csrp2, H2az1, Ca3, Rogdi, Ssu2, Slc28a1, Hs6st1,
Got2, Gsap, Chrna4, Aif1, Cmbl, Atp5po, Hadhb, Carns1, Slc25a25, Ube2h, Cyb5r3, Aifm3, Adamts5, Sord, Fgf1, Rsu1, Pcyox1, Mrpl49, Mycn, Gp9, Cx3cr1, Serpinf1, Heyl, Trak1, Ing2,
Tnfrsf19, Hhat, Coq8a, Pou2af2, Bbox1, Mmp19, Mtss2, Mgst1, Aldh7a1, Mid1ip1, Rtf2, Tnfaip8l3, Gstz1, Lep, Pex7, Ndufa13, Mogat1, Rnf13, Fbln5, Kif1c, Lifr, Ptprt, Lama2, Arhgap4, Phldb1,
Kera, Hadha, Nqo2, Bin1, Rab3a, Spef2, Myorg, Ppara, Mn1, Lect2, Pafah1b3, Gale, Uqcc1, Ccdc28b, Lclat1, Itm2a, Daglb, Pgam2, Slc27a5, Rab3il1, Hsd17b8, Cib3, Ndufc1, Sgpp2, Chek2,
Scap, Gstk1, Txndc15, Stmp1, Mme, Nkg7, Gclm, Dag1, Evl, Ldlr, Mc3r, Cuta, Mdh1, Pmpcb, Hacd3, Cyp8b1, Adck5, Dck, Add3, Ttc38

Gene set: GSE92364 0 V 5 ASPARAGINASE MOUSE
Study: GSE92364
